# Cell-essential genes in DAN-G

Organism: Homo sapiens
Source: BioGRID ORCS
Library: Human CRISPR Library v.1.1 (CRISPRn, knockout, Cas9)
Format: Pool, negative selection
Genes scored: 17995
Analysis: BAGEL
Hit criterion: Score.1 (Bayes Factor) > 0.0
Study: Behan FM (2019), PMID 30971826

Genes with a Scaled Bayesian Factor (BF) greater than 0 were identified as fitness genes (hits) for this cell line in this CRISPR screen. The modified BAGEL analysis computed gene-level BFs by the sgRNAs by averaging them instead of summing them. A 5% FDR threshold was used.

Hits (1529):
SUPT5H, TBCA, TPX2, VCP, PRC1, NOP56, HAUS1, TBCB, MAD2L1BP, RPL23A, EIF5A, SNAPC3, EIF3B, ELOC, HYPK, SNRNP200, OGT, ATP6V1H, SRBD1, SF3A3, DHX9, CHMP6, ZWINT, SKP1, PAK1IP1,
METAP1, XRN2, RBX1, SNRNP25, MED31, MAGOH, FARSB, ATP6V1A, SNRPA1, SNAPC5, SMU1, SF3B5, SF3B4, SF3B3, SF3B6, SF1, SEC13, SCD, SARS1, SAP30BP, SACM1L, RUVBL2, RSL24D1, RRN3, RRM1,
RPSA, RPS8, RPS7, RPS4X, RPS3, RPS29, RPS28, RPS27A, RPS23, RPS21, RPS20, RPS19, RPS18, RPS16, RPS15A, RPS15, RPS12, RPL7L1, RPL7A, RPL7, RPL5, RPL38, RPL37A, RPL34, RPL32,
RPL31, RPL30, RPL3, RPL27A, RPL26, RPL23, RPL21, RPL18A, RPL17, RPL15, RPL13, RPL12, RPL11, RPAP1, RPA3, RPA1, RHEB, RGPD6, RFC5, RCC1, RANGAP1, RAN, RAD17, RACGAP1, QARS1,
PUF60, PSMD6, PSMD2, PSMD11, PSMC2, PSMB6, PSMB4, PSMA6, PSMA3, PSMA2, PRPF38A, PPWD1, PPP2CA, PPAN, POLR3A, POLR2L, POLR2K, POLR2G, POLR2F, POLR2C, POLR2B, POLR2A, POLD1, PLK1, PKMYT1,
PHF5A, PHB2, PHB1, PFDN6, PDPK1, PCNA, PAFAH1B1, ORC6, NUTF2, NUP85, NUBP1, NSL1, NSF, NRDE2, NPLOC4, NPIPA5, NOP58, SNU13, NEDD8, NARS1, CIAO3, NAPG, NAA38, MFAP1, MED6,
MED4, MED20, MED11, MCM7, MARS1, MAK16, MAD2L1, LSM5, LSM3, LSM2, LRR1, LONP1, LCE1E, KIN, KIF23, KIF18A, KIF11, IPO11, INTS9, IARS1, HSPA9, HNRNPL, HMGCS1, H2BC9, H2BC7,
HAUS6, HAUS3, GTPBP4, GTF2B, GTF2A2, GSPT1, GPN2, RACK1, GINS4, GINS2, GINS1, FAU, FAM86B1, ESPL1, ERH, ELL, EIF4A3, EIF4A1, EIF1AX, EIF1, EEF2, EEF1A1, DYNLRB1, DTL, DHDDS,
DDX54, DARS1, CTDP1, CSE1L, CRNKL1, CPSF3, CKAP5, CDK7, CDK1, CDC7, CDC27, CCT8, CCT6A, CCT3, BUB3, BIRC5, BCL2L2-PABPN1, BANF1, AURKB, ATP6V1C1, ATP6V0D1, ATP6V0C, ARPC4, ARL2, ARIH1,
ANAPC10, ALG1L1P, ALDOA, ACTR2, ABCE1, YPEL5, YARS1, XRCC6, WEE1, WDR77, VPS25, VMP1, UXT, USP39, USP17L5, UFD1, UBTF, UBL5, UBE2I, UBA52, POLR1F, TTI2, TRNT1, TRAPPC3, TRAPPC1,
TMED10, THOC2, TARDBP, SS18L2, SRSF3, SRSF2, SRP54, SRP19, SPC25, SPC24, SNW1, SNRPG, SNRPF, SNRPE, SNRPD3, SNRPD1, SNRPB2, PMF1, PMPCB, COPZ1, ATP6V1B2, ARMC7, RTF2, ALYREF, MAT2A,
SOD1, RBMX, PRPF8, ERCC3, YJU2, PPIL2, RPS11, COPG1, CDC23, SUPT6H, NAA50, GMPPB, TUBGCP4, SEC61A1, PTPN23, CFL1, SNRNP27, SEC61G, PRELID1, GTF2E2, CCNK, CARS1, RPP38, RPL8, PSMC3,
MED22, NAA15, PCID2, RPF2, EPRS1, COPB2, TICRR, SBDS, LSM7, WDR75, MYC, SNUPN, PSMB2, NUP133, HINFP, SPCS3, NAT10, CENPM, TRAPPC8, KAT8, RCL1, RPL36, EIF3A, EIF2B5, SNAPC1,
CDC20, COPS5, THOC5, NCBP1, SRSF1, SPOUT1, DKC1, UTP20, PMF1-BGLAP, TIMM23, RPLP1, TBL3, PHAX, ISCU, CLP1, NUP93, NUP88, NOP16, PPP4C, RAD51, DDX56, COPB1, PRPF19, ACTL6A, YKT6,
NIFK, GGPS1, XAB2, NCBP2, CSNK1A1, DIMT1, CAPZB, SNRPB, PRPF31, INTS11, RPL13A, RPA2, PSMD13, DBR1, LAMTOR3, SKIC8, CNOT3, NSA2, TANGO6, EFL1, ACTB, UTP4, TIMM13, SAE1, UBR4,
MCM2, RPP14, PSMA7, EXOSC2, SLU7, POP5, PDCD7, H2AC14, PPIL4, VPS37A, MED28, PRMT5, TONSL, SMC1A, POLD2, MED18, IGBP1, RPL6, RPLP2, TOP2A, EIF3CL, RPS6, TAF6, CTCF, CCNA2,
POLR2E, FNTA, NIP7, BCAS2, AARS1, POLR3H, TSLIG1, SEH1L, PSMB3, PRPF4, CPSF2, DHX37, METTL16, WDR43, TCP1, RBM14, EIF3I, COPS2, SRP68, LUC7L3, GAPDH, EIF2B2, LARS1, KPNB1, CRKL,
TUBA1B, PPP1R12A, CDT1, HSPA8, SAMM50, ACTR10, INCENP, KCMF1, WDR33, GTF2E1, TTC1, RPL22, H2BC3, TSR1, PGGT1B, KARS1, DTYMK, RSL1D1, GUK1, TP53RK, MED30, MED26, NCAPD2, DAD1, SNAP23,
LAMTOR2, RBM17, UTP15, AIRIM, TRMT5, CENPW, PSMA4, PFDN2, TXNL4B, USP7, TUBB, PLA2G10, TRIAP1, SRSF7, POLR2M, CDC5L, PRELID3B, SCAP, EIF3D, ALG11, RHOQ, CHEK1, ACTR3, POLR2H, RPL19,
IPO13, SART3, CDC16, KIF4A, KANSL2, PRPF38B, VARS1, MCM5, RARS1, WDR1, GTF2H2C, UTP18, EIF2B3, DDOST, DDX47, KRAS, EXOSC9, DDB1, CDK9, DCTN6, PSMB5, NUP43, STX18, RPL10A, RRAGC,
SUPT16H, PSMB7, GPKOW, DHX8, TSG101, EIF3J, MARK2, PCBP1, CDC45, EIF6, PCBP2, GNL3, UTP25, DHX15, SNAPC4, EXOSC6, GPN1, CHMP7, EFTUD2, MNAT1, LAS1L, COPS6, NUP155, ATXN10, EIF2S3,
ILF2, CHAF1A, ANLN, RBBP8, RAE1, GNB1L, VIRMA, PRMT1, TOP3A, ANAPC1, INTS6, DNAAF10, POLR2D, UPF2, MDN1, PSMG4, UROD, CHCHD4, EIF3F, SMC4, NUF2, LYRM4, USP5, MTREX, EXOSC7,
DDX20, SPDL1, DDX6, MCM3AP, H2BC15, TTI1, GEMIN5, ISG20L2, WDR3, PSMD12, LTO1, ABCB7, CFAP298, MAEA, TOPBP1, RFC3, METTL14, AQR, CDK11A, TOP1, ELOB, HNRNPK, ATP6V1E1, ZBTB35, INTS10,
ATR, NAA20, GAK, WDR70, ABT1, U2AF1, PSMC1, DUT, PSMD4, RPS14, FNTB, LAMTOR4, GYPE, MTOR, INO80, AFG3L2, USP36, SSU72, RFC4, TFIP11, SDE2, HAUS7, PCYT1A, EIF2B4, GTF2A1,
ZCCHC9, BMS1, CCNH, RABGGTB, RPS5, MED9, PLRG1, PSMD3, CTR9, CLSPN, ALG2, POLR3F, TRMT112, SYMPK, SENP6, NAPA, U2AF2, MCM6, ZPR1, DONSON, GEMIN4, PDCD11, WDR82, HEATR1, DNAJC8,
MED27, LIN52, EIF2S2, NOP14, INTS7, PLGLB2, CENPK, ELP3, CDC123, EMC3, SCFD1, ELP4, POLR1B, GEMIN6, SPRTN, SNRPD2, ECD, USP8, TELO2, THOC3, UBE2N, VPS28, TUBA1C, LSM4, DDX5,
PPP1R8, NOP2, CENPC, PRIM1, HARS1, ZRSR2, RIOK2, MIS12, COPS8, DDX49, FBXO5, BNIP1, CSTF3, DMAP1, NOTCH2NLA, CEP192, PSMA1, LSM11, TBCD, UBB, ECT2, NUP160, DDX21, TOMM22, TTC27,
XRCC5, RRP9, HAUS5, ALG1, DYNC1I2, COPA, VPS18, PMPCA, RRP12, TRAPPC11, CHERP, SIN3A, RBBP5, INTS2, PRPF40A, CDC37, FDX2, GRPEL1, NOL10, TUT1, TARS1, PFN1, MPHOSPH10, RPP21, AFG2B,
WARS1, CHMP3, NUS1, DPH3, POLR3B, IMP3, PAM16, SMC6, MCM4, RRS1, RRM2, PPP1R10, SMG1, POLR1E, SSRP1, RPLP0, RPF1, CRCP, GTF3C1, POLR3C, RIOK1, PSMC6, UBC, USPL1, RBM25,
ACTR8, DHFR, DDX59, AHCTF1, URI1, ZNF207, TPR, GARS1, MRPL10, RPL4, NUDT21, HAUS2, RRAGA, POLR2I, CENPN, FARSA, PDRG1, CHMP2A, RPL14, BUD23, SNF8, TXNL4A, TTK, TSR2, SF3A2,
RPS9, RPL18, RNMT, PWP2, PSMD14, PSMB1, NRBP1, INTS4, DDX10, CLTC, CCT2, BRD4, PSMA5, SNRNP35, EIF2S1, HAUS4, TAF10, ANAPC2, ANKLE2, NDC80, RBBP4, WDR25, INO80B, AP2M1, KNL1,
GGTLC2, CHAF1B, ILF3, BRF1, RFC2, MRPS21, LCE1A, RINT1, PGD, CUL3, ELAC2, RPTOR, TAF1B, MBTPS1, GTF2H2, SNAPC2, BUB1, NEDD1, H2BC4, SFPQ, LSG1, EXOSC3, GPHRA, THOC1, SDAD1,
UPF1, NCKAP1, H2AC16, HSPA13, UBAP1, CLNS1A, NOC4L, POLR1C, DNM2, EIF5, POLR3E, DDX24, XRN1, RABGGTA, GBF1, LSM12, AFG2A, SNRNP70, UTP11, SON, MCRS1, CCNB1, BCCIP, RPL35, ORC1,
RPL36A, POMP, ALG14, NPAT, DYNC1H1, RPL28, TGS1, NSMCE2, RRP7A, CINP, STAMBP, TUBGCP3, CDC42, PELO, RNPC3, ELP6, SMC5, PGAM4, ERVW-1, RPAP3, TLK2, KRR1, METAP2, CDCA8, NGDN,
COPS4, MBTPS2, BYSL, SF3B2, ZNHIT2, ATP6AP2, ATP2A2, RPS13, SAP18, RUVBL1, PPP1CB, DSN1, GEMIN8, CCT7, ATP6V1G1, ETF1, HCFC1, ATP6V0B, BUB1B, INTS3, NOL9, SMG5, NOC2L, DNAJA3, WDR7,
HSBP1, TRAPPC2, PSMG3, NKAP, BRIX1, RNGTT, BRF2, CWC22, EXOSC4, GPS1, ITGB5, H3-4, RTCB, TXN, TIMELESS, MED17, PABPN1, USP37, MCPH1, GNL2, H2AC15, RIC1, SYF2, RPL35A, MED25,
UBE2H, SF3A1, NOL6, MEPCE, CDC73, PES1, ZNG1A, DDX39B, WDR12, TSEN54, NUP205, NDUFB3, TBC1D3F, NUP214, PTPA, CYB5R4, PRAMEF6, UBA1, SRSF11, TRIM49D1, MYBBP1A, RMP64, SLC7A6OS, DNAAF5, NCAPG,
PYROXD1, DDX18, GOLGA6A, E4F1, YTHDC1, RPS24, GEMIN2, SF3B1, LTV1, NUP58, DNAJC11, POLA2, TIMM44, MAX, AKIRIN2, RAB10, NUP107, ERCC2, YAE1, PRAMEF5, UBE2L3, DHX16, UTP6, PIK3CA, VPS53,
TRIP13, GTF2F2, NUDC, EXOSC8, FIP1L1, TUBGCP2, EIF4E, PKM, PPME1, BUD31, CCT4, DNAJC17, POP7, AKR1B15, ICE1, KANSL3, H3C13, UTP23, DENR, TIMM9, PRPF18, SLC9B1, POP4, NOL7, HTATSF1,
MTBP, FAM32A, SRP9, ARCN1, LAMTOR1, VCY, RNF113A, RBBP6, CIAO2B, STRAP, TNPO3, SMC2, RRP15, KRTAP4-11, EIF3C, TIPARP, CYCS, INTS15, PPIA, PSMD1, GINS3, EIF4G1, LSM6, AP2S1, SRP72,
FSAF1, RPS10, TRIM37, PSMC4, RPL27, PRPF3, ZNF407, HJURP, EBNA1BP2, GRWD1, PISD, KRTAP4-2, AGAP6, CDC6, CTNNBL1, EIF1AD, ZC3H8, CNOT1, WDR36, MED10, PTTG1, ELP2, ACTR5, SART1, DNTTIP2,
NOPCHAP1, ZFX, PLK4, HGS, EXOC3, LIMS3, RPS2, NRF1, RPN1, RNF103-CHMP3, POLE2, ATP6V1D, NDUFB9, TCOF1, DHPS, POLR1A, TOMM40, KRTAP5-6, PSMD7, TRAPPC13, DHFR2, ITGAV, RPAP2, MMS22L, TOE1,
SGO1, YBX1, ABCF1, CCNL1, H2BC11, LEMD2, SBNO1, CCT5, POLR3K, COX7B, ATP6AP1, THG1L, PNN, HSCB, ENY2, CHD4, MT1E, POP1, RAD1, UBE2C, ANAPC4, WDR18, POLD3, HNRNPU, EXOC2,
PFDN1, YY1, H2BC13, SRFBP1, DR1, CHMP4B, IARS2, NHP2, RAD21, HNRNPM, PGK1, SMARCB1, SASS6, TIMM10, VPS16, RPP30, ZNF830, GTF3C2, H3C14, TAF13, TIPIN, RAP1B, CEBPZ, DGCR8, WDR5,
RNPS1, NOP10, DDX23, SAFB, RBM39, S100G, SSB, GTF2F1, CCNC, LSM10, ICE2, DCP2, TAF7, DHX38, U2SURP, ATP5MG, HIRA, MZT1, BCAP31, NUBP2, GNL3L, ADAR, IFITM3, NMD3, NFYC,
RPS19BP1, RBM22, TRRAP, HUWE1, PREB, BTAF1, METTL3, ATP5F1A, INO80C, RAB18, LCE2A, WTAP, TRAPPC5, HSPE1, HSP90B1, NUCLEOLIN, NAA10, NLE1, EXOSC5, COPE, POLA1, EIF5B, 729574, RGP1, AURKA,
YEATS4, ESS2, TPRKB, PFDN5, GPN3, GMNN, SLC39A7, BANP, EXOC4, ELP5, NDUFB10, THAP1, MED19, RPAIN, CCDC12, BCL2L1, PRPF6, CACTIN, MCM3, DIS3, CENPA, CENPL, BCLAF1, NVL, MFN2,
TAF1A, ASCC3, CDK12, PRDX3, RAC1, EAF1, GEMIN7, INTS8, KRTAP5-10, GTF2IRD2B, DDX51, RRP1, PPP6C, SNRPC, KRTAP9-4, WDR24, H2AC17, RNF20, TUBGCP6, GTF2IRD2, SOX7, CPSF6, MED16, CRLS1, EXOC5,
SHQ1, XPO1, NOM1, TMEM258, SPAG11A, TAF12, YJU2B, ATP5MF, ANAPC5, UBA2, SC5D, WBP11, POTEJ, AP1S2, RBMX2, TBC1D20, DOHH, TRAPPC2L, BRAT1, KCTD10, RAMAC, HSD3B1, NFYB, CNOT2, WDHD1,
RMP24, ATP6V1F, SLC7A1, CAND1, SRPRA, YWHAE, CNOT9, POTEI, BACC1, NDUFB7, SLC39A10, DEXI, GPATCH1, COP1, ZNF236, HUS1, GOSR2, NDUFA9, EIF3E, SRRM1, BOP1, THAP5, LCE1F, EIF3L, PPP1R2,
STX4, URM1, MLX, RTF1, CXCL11, NOL12, INTS14, RAB6A, NSMCE4A, TUBGCP5, GFER, RFPL2, LDHA, PNO1, SRRT, FBXO11, FIS1, CFLAR, SLTM, NUP62, SUDS3, VHL, CMPK1, RBM8A, CSNK2B,
DDX41, LCMT1, DDX52, SSX2, ORC4, DROSHA, PWP1, ELP1, TAF1, ANAPC11, TVP23C-CDRT4, TIMM22, NUP98, NOB1, LGALS9, SETD1A, MED14, NDUFS2, MLST8, PABPC1, PDCD5, URB1, SEM1, MICOS10, NUP50,
HMGB3, POTEF, CMC1, EIF5AL1, SLC35B1, NCAPH, TIPRL, DPM1, DUXA, MED7, CXXC1, WDR46, ZNF730, ZNF335, TOMM20, CDC26, UBE2S, DDX27, EGR2, HNRNPC, DCTN2, COG2, SPCS2, HMGCR, MASTL,
CCDC174, DDX1, AATF, IMP4, RMND5A, MOB4, FOXA2, EIF3G, GGTLC1, PDE4DIP, DSTN, OTOP1, TTC4, BUD13, VPS41, RPS6KB1, NUDT4, INTS5, OSGEP, COXFA4, RPP40, LCE2C, USP10, TCEAL7, LCE2B,
GID8, BDP1, UTP14A, PRSS55, ZNF492, RBM19, LIMS1, RPE, POLR1G, KAT7, NASP, TERF1, ZNF98, AZI2, ACVR2A, ZNG1C, SMARCE1, SMG6, PTPN20, PHGR1, GML, IK, SRSF6, TAF1C, H2BC6,
UBE2NL, SDHC, ZNF486, SPDYE1, LCE2D, BET1, SFSWAP, RIMBP3B, TBCC, NMT1, CASTOR3P, TMA7, CENPI, ELMOD2, TM9SF3, FCF1, MRPS14, ISCA1, PPP2R2A, ZNF141, ZNF91, FBXW7, HNRNPA2B1, SSBP1, MEAF6,
MED1, POLR3D, DPM3, RBM42, DHX40, NFRKB, LAGE3, UBE2V1, YRDC, CPSF1, USP17L10, RFC1, POLE, TRIM61, IDI1, TTF1, RDM1, LGI1, CBX3, RGPD2, MRPS10, CSDE1, SPAG11B, GAR1, ZNF285,
KIF20A, MCM10, TBCE, MRTO4, IST1, MRPL17, GMPS, ATP5F1B, WDR74, DHX33, IQCB1, TFDP1, PQBP1, EIF4E2, MIX23, FAM86C1P, CRCT1, DDX46, UQCRC2, SUGP1, ELAVL1, RAD51C, TMA16, PAXBP1, TMEM183A,
PNISR, H2AC6, CENPE, PGS1, UGT1A9, KRTAP4-8, SMC3, NELFCD, PRP4K, RBM48, FECH, CCDC59, TAAR1, WBP1, DTWD1, MED12, CKS2, RTRAF, KRT8, MCMBP, KRTAP5-11, ZNHIT6, H2BC5, PDCL2, CDC40,
ARPC2, NOP53, SEC62, COQ2, VPS29, WAPL, URB2, KRTAP21-1, PABIR1, WNK1, NDUFC2, RFT1, DEFB103A, RNF11, POM121C, METTL15, HMGA1, E2F6, ZZZ3, TAF8, SNRNP40, VDAC1, MALL, ACTG1, H3C11,
ATP5F1D, CTU1, DEFB104A, CLASRP, KAT5, PDSS2, CARS2, ZFC3H1, SYS1, VPS13D, AK6, TRMT10C, EDC4, PELP1, DNLZ, ZNF468, COG4, ABI1, ALG13, CDIPT, DHX29, CEPT1, PPP2R3C, METTL23, DSCR4,
EWSR1, NDUFA1, SVBP, MPHOSPH8

Cells: DAN-G (Cancer Cell Line)
Setup: Timecourse, 14 Days
Phenotype: cell proliferation
